# Embryonic Stem Axial Progenitors GSE110608 1

Organism: Homo sapiens
Source: Enrichr library RNAseq Automatic GEO Signatures Human
Set type: genes differentially expressed between conditions of a GEO RNA-seq study

Up-regulated or higher (250):
PFKP, LRAT, PHC1, PHLDA1, CRIPTO, TPTEP1, OCIAD2, SOX3, PIEZO1, EPCAM, HOOK1, ROR1, SLITRK3, ESRP2, CHODL, PLA2G4C, SPINT2, KIF1A, GABRB3, RASGRP2, RABGAP1L, PPP3CA, CD9, L1TD1, ABHD12B,
PCNX2, MARVELD2, EZR, ETS2, SEMA6D, PLPP2, CYB5A, BNC2, SLC17A9, CDH1, SACK1F, TCF7L1, GPR176, SHISA2, WSCD1, SYT2, CALB1, ALCAM, ATXN7L1, RP5-862P8.2, MMP17, ERBB2, PBX1, MYOZ3, CAMSAP3,
BEND4, PMAIP1, PSMB8, BRINP1, TMEM26, C13orf42, GCNT2, SHISA3, NANOG, SMPDL3B, FAM184A, GLB1L3, TERF1, CDH3, MAL2, TNFRSF8, MEGF10, SEPHS1, SFRP2, TRIML2, B3GNT7, DGKB, TMEM132D, PIPOX, THY1,
PAPSS2, ANKRD18CP, MAGEA4, OTX2, VASH2, USP44, NBEA, C6orf132, ERG, STEAP3, TENT5B, TUBA4A, GRID2, TRBC2, ARFGEF3, MAP7, GDF3, HTR7, PIEZO2, GABRP, TACR3, PLAU, ESRP1, DOK5, FGD5,
ADCYAP1R1, SOX2, GDPD2, RND2, VSNL1, NIBAN1, ADGRG2, PPP2R2B, ARAP3, HK1, RAB13, PDGFA, MYO5B, MGAT4C, BCL11A, ETNK2, RPL39L, ADGRG5, CD24, SPIB, ZFP42, FAM111A, RBM47, HMOX1, KEL,
KLHDC7A, KDR, EMB, ZSCAN10, GPM6B, CXCL5, KAT7, PLCB3, CNTN2, HTATIP2, CTTNBP2, MTARC2, SEC24D, ATXN3, LARP7, PDE5A, ATP8A1, PDZD4, GALNT7, SCGB3A2, HSD11B2, NLGN4X, PIM2, CBR1, SACK1G,
LHFPL4, FZD7, FLT1, LMO3, FZD5, HS3ST5, ADAMTS8, SCNN1A, LPL, TRIM24, JADE1, CYP2S1, GALNT6, CAPRIN2, CDYL, ETV1, MTARC1, PLEKHA7, TSHZ3, GPC4, PRDM14, HLA-DPB1, DPPA4, TMEM63A, PPP1R1A,
PGBD5, DNMT3B, FGFR2, CTCFL, CHST4, ANKRD33B, SLC44A1, AK4, RP13-726E6.2, PLXDC2, EPB41L4B, TOX, CGN, SKIL, PODXL, UNC5B, F11R, EPHX3, CKMT1B, ZDHHC22, FOXO1, JARID2, HHLA1, CTSC, PALS2,
PRMT2IP, EPHA1, KIAA0040, RBFOX3, TRNP1, NLN, ITGA3, IDO1, MYH14, SYT13, GRTP1, GGT1, GABRE, LCK, NFE2L3, CDS1, RIPOR2, ARHGAP4, LRRK1, FAM124A, GRB7, BST2, SCUBE1, VAT1L, OSBPL10,
HMX2, FZD8, POLR3G, OAZ2, AC244489.1, FHDC1, LRRN1, PIP4P2, SEL1L3, SNRPN, ITPR3, SFRP1, PRSS8, CLDN6, TOM1L1, GRIA4, KIF21A, GFPT2, DMKN, ADM, CADPS2, NR3C1, SPATS2L, KLHL7, MACC1

Down-regulated or lower (250):
ACTA2 ACTG1 ADAMTS17 ADGRL3 ADRA2C AFAP1L2 AMOT AMOTL1 AMOTL2 ANXA1 ARHGAP29 ARHGEF17 ARID3A ARL4C ARNT2 ARSI ASXL1 AXIN2 BAHCC1 BMI1 BMP1 BTG2 C3orf52 CADM1 CCDC80
CD151 CDH11 CDH2 CDH24 CDX1 CDX2 CEMIP2 CHMP3 CKAP4 CNKSR3 CNN1 CNTFR COL11A1 COL12A1 COL1A2 COL4A1 COLEC12 COTL1 CRABP2 CRB2 CSF1 CTSB CTSK DACH1 DACT1
DLC1 DMTN DNAJC15 DPYSL5 DSP EFEMP1 EFEMP2 EGFLAM ELFN1 EN1 ENC1 EPB41 EPHA4 FAM222A FBLN1 FBLN7 FBN2 FNDC5 FOXB1 FREM1 FYN FZD10 GAB2 GAD1 GAP43
GCNT4 GDNF GLIPR2 GMPR GNAI1 GPCPD1 GPR161 GPR162 GREB1 GREB1L GRIN2A GYPC HEG1 HES7 HGSNAT HHIPL2 HIPK2 HOXA1 HOXA2 HOXA3 HOXA4 HOXA5 HOXB1 HOXB2 HOXB5
HOXB7 HOXB8 HOXD1 ICAM1 IDH2 IGDCC3 IL17RD ITGB5 ITGB8 ITPRID2 KANK4 KCNH2 KCP KITLG KRT74 LAMA1 LAMB1 LAMC1 LFNG LGALS1 LGALS8 LIMCH1 LIX1 MACROH2A2 MAML3
MAP1B MAPK11 MAPK12 MICAL1 MLLT3 MRC2 MSX1 MYOCD NAALAD2 NBPF15 NBPF8 NBPF9 NCOA6 NEFL NEFM NELL2 NES NID1 NIN NKD1 NOG NOTCH2 NRXN3 NTN1 ODC1
ODF2 OLFM3 ONECUT2 PALLD PAX3 PCBP4 PCDH10 PCDHGB7 PCDHGC3 PCDHGC4 PGM1 PHC2 PHLDB2 PIK3R1 PIK3R3 PLAC1 PLAGL1 PLEKHG3 PLK2 PLXNA2 POU3F2 PRICKLE1 PRKG1 PROS1 PRRT4
PRTG PTK7 QRFPR RAI1 RBM20 RBP1 ROR2 SALL1 SALL3 SATB2 SCARA3 SCD5 SCML1 SCUBE3 SEMA3B SERPINE2 SETD7 SLC39A8 SLCO2A1 SLIT2 SLIT3 SLITRK6 SMAD3 SMIM3 SMOC1
SMYD2 SNAI2 SOX5 SP6 SP8 SPRED2 SSBP2 ST6GALNAC5 ST8SIA2 ST8SIA3 STK40 STMN2 STRA6 TAGLN TAGLN3 TANC1 TBXT TCEA3 TCF7 THBS1 TIAM1 TLE3 TMEM123 TMEM132C TMEM231
TMEM98 TMX4 TNC TNFRSF1B TNRC18 TP53INP2 TTC3 TUBA1A TUBB2B TUBB3 UNC5C URAD VIM VPS37B VWCE WLS WNT5B ZEB2 ZIC3 ZNF385A ZNF385C ZNF436 ZNF703 ZNF804A ZNRF3

Study: GSE110608
